Organism: Mus musculus
Source: Enrichr library RNAseq Automatic GEO Signatures Mouse
Set type: genes differentially expressed between conditions of a GEO RNA-seq study

Up-regulated or higher (249):
Ddr2, IL1F9, Mcts1, Slc25a35, Tmem258, Aven, Il18, Hdac1-ps, B430203G13Rik, Dram1, Slc7a3, Rtel1, Sds, Ovgp1, Fam163a, Ceacam20, Slc17a6, Bhlhe40, Ncan, Tph2, Arhgef37, Noxred1, Rgs5, Sgpp2, Clcn2,
Tcp11l1, Clec18a, Gm10033, Bmx, Gm4353, Gvin4, Gm3755, Mctp2, Ankrd16, Slc25a42, Ndst3, Shld2, Zfp692, Atxn7l2, Gm3086, Gm8281, Chchd7, Psme4, Fstl1, Pid1, S100a10, Gmnn, Map3k20, Rhox8, Mdm4-ps,
Dusp12, Cwc22rt6, Mcf2, Rgs4, Hsf2, Rab26, D130007C19Rik, Cwc22rt5, Fam163b, A630001G21Rik, Kbtbd3, Bmp2, Gm29666, Pappa2, Coro6, Cyp11a1, Gipc2, Scn1a, Slc2a4rg-ps, Tmem254, Fndc1, Gje1, Gm45015, Gm8186, Nae1,
Ca5b, Dlx6, Vdr, Mylk4, Eif4ebp3, Mcc, Dalrd3, Pex7, Gm3468, Col9a2, Gm42878, Cd300lg, Rxfp1, Qrfpr, Epha5, Appl2, Micu3, Nefh, Zfp968, Irf2bp2, Il1a, Tdg-ps2, 5330438D12Rik, Cwc22rt2, Cd46,
Trim11, Scel, Gm7416, Esr1, Cwc22, Gm12978, Syn1, Tyw5, Slc7a13, Erdr1x, Endou, Kcng4, Rnf26rt, Tmem273, Ypel4, Gm2316, Smoc2, 1700001O22Rik, Plekhd1, GM10172, Ankrd29, Zfp810, Ap5s1, Ciart, Stra8,
Gm2026, Slc30a10, Bank1, Grip2, Rnpc3, Kcnc3, Gm4962, Ldb3, Zfp639, Fam227b, Acat3, Usp17la, Adi1, Cwc22rt7, Gm28305, Npr2, Wnk4, Fyco1, Gjb2, Stxbp2, Stard9, Gm3373, Kcnq4, Megf11, Ankrd10,
Gm14325, Cdc14b, Tmem100, Olfml2a, Itgb1bp2, Nr2f2, 2310030G06Rik, Met, Ccl12, Slf1, Nvl, Pkdrej, Crtc2, Clec2d, Frzb, Akap12, Tigd2, Dmtf1l, Hsd17b7, Gm12693, Col11a1, Ackr4, Cwc22rt4, Lgi2, Itpripl2,
Cwc22rt1, Cdh19, Tdg-ps, Bmper, Nav1, Cx3cr1, Uchl5, Glrp1, P3h3, Ptprk, Gm15185, Pvalb, Cxcl14, Tpm2, Il4i1, Cdk15, Gm14410, Dsg1b, Arid3b, Ndst4, Spocd1, Esrrg, Pou1f1, Tmem215, Zfp14,
Ttc39b, Gm3636, Atf6, Pm20d1, Kcnip1, Nos1ap, Gm28042, Spag4, Atp1a2, Cep78, Cdc50c, Fn3krp, Tubgcp4, Ccdc77, Rabl2, Zfp811, Cables2, Trmt10a, Yars2, Vav3, Ppp1ccb, Slc6a7, Vwa7, Cep95, Nlrc5,
Ndp, Ccdc38, Pcdha4, Naa16, 0610009L18Rik, Gm35106, Usp40, Myoc, Gm10644, Tnni1, Ak6, Gbp7, Ndufab1, Hars2, Gm20509, Map4k1, Tmem39a, Ulk3, Ackr1, Adamts16, Gm1818, Frmd5, Nrbp2, Kcnab3

Down-regulated or lower (250):
Gm26596, Tdg, Gm10481, RP23-114A6.7, Fars2, Egr3, Ssna1, Gmeb2, Rps18-ps1, 1700003E16Rik, Rgs10, Milr1, Cdc42ep4, Tigd5, Ifi27l2a, Grcc10, Gm13841, Rab7b, Rps26, Pold2, Gemin4, Rab11b-ps2, Lmf1, Drc12, AU021092,
Kcna5, Plk5, Sipa1l3, Dsg1c, Gm10247, Mtln, Hypk, Txnip, C5ar2, Gm20517, Tpbgl, Gm8492, Mrpl52, RP24-323I19.1, Rnf138rt1, Gm10275, Gm6863, Tacr3, Cyba, Nfkbia, Aurkb, Tshz3, Hp, Drc4, Naga,
Rpl8, RP23-179K7.3, Ten1, Gm8210, Zfp41, Gm8741, Cdhr3, Rbx1-ps, Atox1, Tsen2, Taf9, Gm6316, Dok4, Yif1b, Gm9493, Rps27l, Sap18b, Ddx54, Tnfsfm13, C1qtnf4, Gm13461, Coxfa4l2, Rps18-ps5, Smpd1, Pcdhga10,
Tppp3, 2810459M11Rik, Nudt14, Cdh5, Gm27029, Uqcr11, Cryba4, Fcgr2b, Celsr1, Hcrtr2, Zcchc14, Dpm3, Ppdpf, Vps72, Crym, Mrpl53, Timm17b, Dnpep, Gm3055, Gm14017, Gm11408, Syt12, Smox, Eif3m, Crygn,
Ctsz, Dlx2, Igfbpl1, Ndufaf8, P4htm, Gm14295, Fuom, Gm12345, Asphd1, Grk6, Pcdha3, Tm2d3, Rps4l, Pwp1, Snrpb, Bloc1s1, Cad, Tmem126a, C1qb, Cdkn1c, Ndufa12, Arl4d, Gm8100, Junb, Ak8,
Mcm2, Nr4a3, Slc16a3, Mrpl28, Snx29, Ccdc124, Slc35b2, Gm15950, Banf1, Rpl36, Pomgnt2, Serpina3i, Gm5507, Tmem64, Rsph9, Actr3-ps, Or12j5, Ddah2, Fbll1, Ptpn22, RP24-160I20.1, Anapc11, Gm12912, Cbln3, Clu,
Timm13, Gm3252, Hmgcs2, Gm3436, Gpi-ps, Cystm1, Rpl10a, Erp29, Prop1, Aldh1b1, Bex1, Fig4, Gm14760, Pam16, Gm5851, Gm4204, Gm10231, Selenoh, Hdhd3, Gm13340, Gm10123, Fahd2a, Tyrobp, Gpn3, Gm21596,
Sem1, Mrps23, Gm4459, Gm4149, Cep250, Rpusd1, Gm7150, Rnf222, Gm13456, Gm15573, Rps15a-ps8, Mims2, Skida1, Armc5, Nup62, Srl, Med10, Vgll4, Ulk4, Alad, Gm7536, Gm11410, Dcakd, Sema3f, Tafa4,
2810025M15Rik, Gm14434, Gm11953, Gm20683, Amn, Egr2, Dctn3, Timm50, Pigyl, Lrfn4, Nup35, Cox16, Ahcy, Zfp551, Sfrp1, Znhit1, Uhrf1, Aarsd1, D8Ertd738e, Bex2, Cox17, GM11518, Dnah6, Yju2, Rps13-ps1,
Timm10, Chmp6, Aip, Lamb3, Rpl23a-ps3, Usp50, Trim45, GM20671, Bean1, Mbd3, Gm5822, Efs, Idh2, Rps25-ps1, Cdh7, Vat1l, Ckap2l, Mcm6, Cnpy2, Acaa2, Tpt1-ps3, Thap7, Romo1, Ccdc85b, Islr2

Gene list: Tshz3 Implications Spectrum Disorder GSE157658 1
Study: GSE157658
